Set: Vecuronium Bromide-0.05 mg/kg in Saline-Rat-Liver-1d
Species: Rattus norvegicus
Database: Enrichr library DrugMatrix
Set type: genes differentially expressed in rat or human cells and tissues after a compound
Resource: https://ntp.niehs.nih.gov/drugmatrix/

Up-regulated or higher (260):
Slc2a2, Calm2, Atp1b1, Cth, Nqo1, Otc, Cdh1, Lamp2, Cebpa, Hrg, Tcp1, Spcs3, Snx5, Cyp3a23-3a1, Pon1, Comt, Serpina3c, Gstt3, Pnp, Apoc1, Mgst1, Ube2b, Hprt1, Acox2, Ibsp,
Ubl3, Serpina3n, C17h6orf62-ps1, Nfib, Abcc2, Sdhb, Msmo1, Sds, Zeb1, Etnk1, Itih3, Pfkfb1, Rmnd5a, Hacl1, Cpt1a, Nrep, Cox5a, Alad, Ccl6, Syvn1, Gnai3, Ugdh, Mpc1, Sult2a1, Pgrmc1,
Slc25a3, Sec23b, Slc38a4, Gpbp1, Ephx2, Dhtkd1, Dpyd, Hao2, RT1-Da, Fbp1, Cyp2c11, Upb1, Irf2bpl, Adhfe1, Herpud1, SULT1C1, Acss2, Lyplal1, Tgoln2, Rpl10, Cd1d1, Ahcy, Apcs, CES5, Stradb,
Azgp1, Slco1a1, Sypl1, Cd74, Clec4f, Enpp2, Mgat4b, Zfand6, Pnpla2, HIAT1, Clk4, Arhgef3, Srd5a1, F10, Cavin3, Tmem167b, Cdo1, Slc40a1, Icam1, Stat3, Slco2b1, Kynu, Cfi, Ca5a, Vdac3,
Rpl6, Dpp4, Eif5, Psme4, Acox1, Tat, Serpina3m, Cyp51, HSD3B, Vdac2, Slc39a8, Pck1, Acsl4, Emc3, Nedd4l, Fth1, C4bpb, C2, Tspan12, Ppp1cb, Rnf19a, Hp, Cops4, Slc38a3, Yme1l1,
Klf9, Pah, Ivns1abp, Uso1, Nupr1, Kmo, Nedd4, Mapk6, Acsl1, Rbm10, Cpq, Gnmt, Fmo5, Tsen34, Pxmp4, Fabp7, Cyp3a18, Ybx3, Marchf6, Atp5mc2, Sft2d2, Papss2, Selenbp1, Dstn, Acly,
Fh, Akr1c14, Maob, Sumo3, Arf4, Enc1, Orm1, Aldh6a1, Rack1, Cbs, Abcb11, Cdc42, Dnase1l3, Cyp4f6, Slc38a2, Gucy1b2, Adi1, Slc10a1, Jade1, Sult1e1, Ca3, Hsd17b2, LOC679725, Avpr1a, Phb2,
Ctsl, Pcbp1, Cyp7a1, Cltc, Cyp2f4, Fmo1, Acy1, Cd14, Proc, Adh1c, Tst, Arl8b, Cyp1a2, Wbp1l, Sptbn1, Gjb1, Gbe1, Fndc3a, C13h1orf115, Minpp1, Fads2, Itih4, Pccb, Retreg1, Hnrnpm,
Sult1a1, Apoa2, Tmem135, Serping1, Stac3, Cyp2a2, Erlin1, Fads1, Cyp2e1, Fbxo7, Cdv3l1, Ehhadh, Bckdhb, Echs1, Dmgdh, Il6r, Vegfa, Tnfaip1, Psmd2, Tagln2, Plpbp, Pon2, Pgam1, Sparc, LOC498277,
Ephx1, Rfk, Nfe2l2, Lypla2, Cyp2c6, G6pc1, Pigr, Rapgef4, Mst1, Cdc50a, Plpp3, Smim14, Pyroxd2, Enpep, Pdia5, Lman1, Serp1, Acadm, Glul, Scp2, Dst, Hmgcr, Fgfr2, Secisbp2l, Rbm39,
Ammecr1l, Hmgn1, Fmo3, Ddc, Sqor, Ece1, Hmga2, Ssr3, Ctsf, Zfp36l1

Down-regulated or lower (340):
Rpl18, Selenof, Rps19, Decr1, Hspb8, Rnls, Mrpl53, Mterf4, Slc22a18, C4bpa, Notch2, Tmbim6, Rps11, Rps17, Bola1, Dram2, Pfdn5, Dapk1, Atp5mf, Htra1, LOC685548, Ndufa5, Cxcl12, Sec11a, G0s2,
Naxe, Mdh2, Nme2, Mbl1, Kdelr2, Hadhb, Iah1, Arhgef19, Hspa5, Mrpl27, Col18a1, Macrod1, Tram1, Pemt, Msrb1, Slpi, Hpn, Spp2, Tmed2, Ciao2a, Eef2, Mrpl9, Pbld1, Ang, Cuta,
Ran, Fgb, Selenop, Acaa2, Alb, Lcat, Psmc1, Grhpr, Ctdsp1, Cycs, Sars1, Timm13, Atp5f1d, Ndufb8, Rpl23, Srm, Ppa1, Plekhb1, Popdc2, Tsku, Mrpl11, Plg, Dexi, Agt, C9,
Ssna1, Psmd6, Tmem14c, Plbd2, Hebp1, Rps10, Sdf4, Ndufb10, Rexo2, Fcgrt, Phlda3, Mtarc2, Vps51, Rpl39, Hspe1, Mal2, Stmp1, Gfm1, Atp6v0b, Perp, Cisd1, C3, Psme1, Rpl12, Tubb4b,
Urah, Gc, Lamtor2, Pgk1, Selenow, Sigmar1, Ndufb11, Aldh3a2, Rps3a, Cp, Txn1, Tmem205, Rpl21, Atp5f1a, Ndufb7, Aox1, Vtn, Cox7b, Tpt1, Rps5, Marveld1, Mrps12, Vkorc1, Hoga1, Dpys,
Gdi2, Adipor2, Jtb, As3mt, Akr1a1, Arf5, Cnot8, Nr1h4, Ppdpf, Sgta, Nit1, Rnase4, Aqp5, Rpsa, Ugt2b15, Ndufb5, Mrfap1, Gchfr, Cyp2c22, Mrpl15, Grpel1, Erp29, Pop5, Rpl35a, Apoa5,
Slc22a7, Mrps24, Gpalpp1, Gnb1, Rpl10a, Atp5pb, Polr2i, Psmb7, Psma4, Ubl4a, Usf2, Xylb, Prph, Sert1, Akr1d1, Atp5mc3, Amfr, Agpat2, Ghdc, Yipf1, Psmb3, Creg1, Churc1, Acadvl, Gsta2,
Mrpl17, Slc6a13, Rpl32, Dnajc15, Emc2, Hikeshi, Tmem223, Gstm1, Gsta3, Psmb10, Psmc2, Sdf2l1, Mif, Sdc2, Prodh2, Mlycd, Map2k5, Rps6, Mrps5, Psma2, Kmt2b, Amacr, Kcna2, Uqcrh, Sc5d, Pacsin3,
Nr0b2, Gadd45gip1, Tacr1, Mrps7, Prdx1, Baat, F5, Timm23, Mrps35, Ndufs7, Hsbp1, Yrdc, Eif2s2, Pdia3, Tbca, Scn4a, Asgr2, Ndufa3, Tprg1l, Nptxr, Rps15, Gamt, Pecr, Snrnp25, Prdx2,
Apoa1, Crb3, Glyatl2, Fam98a, Rarres2, Rpl29, Osgin1, Chst10, Eef1b2, Kdelr1, Banf1, Cmbl, Tmed9, Dus1l, Depp1, Ppp1r3c, Fetub, Fkbp11, RGD1565157, Rps8, Lrp1, Cd302, Nedd8, Dcxr, Smad5,
Exosc4, Hsd17b10, Ftcd, Fabp1, Psmd4, Acaa1b, Arhgef28, Ninj1, Capn15, Atp5po, Bola3, Ppp1cc, Furin, Ndufaf8, Dohh, Snw1, Tsc22d1, UGT1A6, Cpn1, Stard10, Tuba1b, Acat1, Abcc6, Khk, Wfdc2,
Apoe, Psma6, Serpina10, Mpst, Tmem97, RGD1309362, Etfb, Tfrc, Ebpl, Ccs, Dio1, Unc5a, Btf3, Ypel3, Sar1b, Bsg, Pabir1, Park7, Creld2, Tmem256, RGD1561181, Mrpl30, Fst, Slc27a2, Canx,
Ldha, Slc37a4, Nr1h3, Txndc15, Itpa, Clpx, Mtarc1, Psmc4, Tmem147, Pfdn1, Cpb2, Ldhal1, Uqcc2, Sod1, Fcna, Gclc, Rps20, LOC120101643, Micos10, Mrps16, Isca2, Manf, Dhrs1, Ndufs2, C18h18orf32,
Psmd3, Rab5if, Vps29, Oaf, Pmpca, Inhbe, Cox7a2l, Guk1, Srsf11, Lamtor1, Hsd17b6, Ndufv2, Fbxo9, Nubp1
